Organism: Homo sapiens
Source: Enrichr library LINCS L1000 Chem Pert
Set type: genes differentially expressed after treatment with a drug or compound
Resource: https://clue.io/

Up-regulated or higher (116):
- KLHL27 (kelch like family member 27)
- CCND2 (cyclin D2)
- AARSD1 (alanyl-tRNA synthetase domain containing 1)
- JAG2 (jagged canonical Notch ligand 2)
- PKP3 (plakophilin 3)
- DNAJC6 (DnaJ heat shock protein family (Hsp40) member C6)
- EPOR (erythropoietin receptor)
- KDM4A (lysine demethylase 4A)
- BTN3A2 (butyrophilin subfamily 3 member A2)
- KNG1 (kininogen 1)
- PSRC1 (proline and serine rich coiled-coil 1)
- SOX2 (SRY-box transcription factor 2)
- CA14 (carbonic anhydrase 14)
- SKIC8 (SKI8 subunit of superkiller complex)
- PEX5L (peroxisomal biogenesis factor 5 like)
- BTD (biotinidase)
- CBX4 (chromobox 4)
- CA4 (carbonic anhydrase 4)
- DMPK (DM1 protein kinase)
- PPIA (peptidylprolyl isomerase A)
- ARHGAP33 (Rho GTPase activating protein 33)
- PLA2G2E (phospholipase A2 group IIE)
- TP53 (tumor protein p53)
- DDX19A (DEAD-box helicase 19A)
- COMT (catechol-O-methyltransferase)
- CHD4 (chromodomain helicase DNA binding protein 4)
- ADCY3 (adenylate cyclase 3)
- IPPK (inositol-pentakisphosphate 2-kinase)
- CLDN18 (claudin 18)
- PPP2R5B (protein phosphatase 2 regulatory subunit B'beta)
- CCT6A (chaperonin containing TCP1 subunit 6A)
- ZNF132 (zinc finger protein 132)
- HSD17B11 (hydroxysteroid 17-beta dehydrogenase 11)
- CALML3 (calmodulin like 3)
- FUBP1 (far upstream element binding protein 1)
- CEBPD (CCAAT enhancer binding protein delta)
- VCL (vinculin)
- TCF3 (transcription factor 3)
- DENR (density regulated re-initiation and release factor)
- GPER1 (G protein-coupled estrogen receptor 1)
- APAF1 (apoptotic peptidase activating factor 1)
- DMXL2 (Dmx like 2)
- HRH3 (histamine receptor H3)
- FRS2 (fibroblast growth factor receptor substrate 2)
- ARID4B (AT-rich interaction domain 4B)
- HBB (hemoglobin subunit beta)
- GPATCH3 (G-patch domain containing 3)
- CCNF (cyclin F)
- BMP1 (bone morphogenetic protein 1)
- C6orf15 (chromosome 6 open reading frame 15)
- ERBB3 (erb-b2 receptor tyrosine kinase 3)
- TNK2 (tyrosine kinase non receptor 2)
- RELB (RELB proto-oncogene, NF-kB subunit)
- FUS (FUS DNA/RNA binding protein)
- IMPDH1 (inosine monophosphate dehydrogenase 1)
- DUS1L (dihydrouridine synthase 1 like)
- SPICE1 (spindle and centriole associated protein 1)
- HTRA2 (HtrA serine peptidase 2)
- KIAA0753 (KIAA0753)
- CLEC4A (C-type lectin domain family 4 member A)
- ASMTL (acetylserotonin O-methyltransferase like)
- ARFRP1 (ARF related protein 1)
- COQ8A (coenzyme Q8A)
- ELP4 (elongator acetyltransferase complex subunit 4)
- TCTN1 (tectonic family member 1)
- ANKRD1 (ankyrin repeat domain 1)
- GPR137 (G protein-coupled receptor 137)
- PPP1R17 (protein phosphatase 1 regulatory subunit 17)
- CFDP1 (chromatin remodeling protein CFDP1)
- NAV2 (neuron navigator 2)
- HIGD2A (HIG1 hypoxia inducible domain family member 2A)
- VEGFD (vascular endothelial growth factor D)
- CD4 (CD4 molecule)
- PTMA (prothymosin alpha)
- ATP2C1 (ATPase secretory pathway Ca2+ transporting 1)
- OXA1L (OXA1L mitochondrial inner membrane insertase)
- RIT1 (Ras like without CAAX 1)
- CASP6 (caspase 6)
- ANK1 (ankyrin 1)
- CRH (corticotropin releasing hormone)
- HERC5 (HECT and RLD domain containing E3 ubiquitin protein ligase 5)
- NR1H2 (nuclear receptor subfamily 1 group H member 2)
- EDEM1 (ER degradation enhancing alpha-mannosidase like protein 1)
- AGK (acylglycerol kinase)
- ERG28 (ergosterol biosynthesis 28 homolog)
- DST (dystonin)
- CSNK1A1 (casein kinase 1 alpha 1)
- ANKRD27 (ankyrin repeat domain 27)
- BUB1B (BUB1 mitotic checkpoint serine/threonine kinase B)
- GABBR2 (gamma-aminobutyric acid type B receptor subunit 2)
- EI24 (EI24 autophagy associated transmembrane protein)
- ABI2 (abl interactor 2)
- CAV3 (caveolin 3)
- SKP1 (S-phase kinase associated protein 1)
- ACSF2 (acyl-CoA synthetase family member 2)
- GUCY1B1 (guanylate cyclase 1 soluble subunit beta 1)
- HECA (HECA ribonucleoprotein granule regulator)
- DHRS12 (dehydrogenase/reductase 12)
- SYNE2 (spectrin repeat containing nuclear envelope protein 2)
- ITGA4 (integrin subunit alpha 4)
- HOXA2 (homeobox A2)
- CNTN2 (contactin 2)
- MEAK7 (MTOR associated protein MEAK7)
- HIGD1B (HIG1 hypoxia inducible domain family member 1B)
- GCM2 (GCM transcription factor 2)
- COA1 (cytochrome c oxidase assembly factor 1)
- FBN2 (fibrillin 2)
- DHX38 (DEAH-box helicase 38)
- COL19A1 (collagen type XIX alpha 1 chain)
- CUL5 (cullin 5)
- DACT1 (dishevelled binding antagonist of beta catenin 1)
- CAPN10 (calpain 10)
- DSN1 (DSN1 component of MIS12 kinetochore complex)
- HK1 (hexokinase 1)
- CAV2 (caveolin 2)
- SIGLEC8 (sialic acid binding Ig like lectin 8)

Down-regulated or lower (120):
- ABCA1 (ATP binding cassette subfamily A member 1)
- ACRV1 (acrosomal vesicle protein 1)
- ADCK2 (aarF domain containing kinase 2)
- AGFG2 (ArfGAP with FG repeats 2)
- ANKRA2 (ankyrin repeat family A member 2)
- ANKRD36BP2 (ankyrin repeat domain 36B pseudogene 2)
- AP1M2 (adaptor related protein complex 1 subunit mu 2)
- APLNR (apelin receptor)
- APMAP (adipocyte plasma membrane associated protein)
- APOOL (apolipoprotein O like)
- AQP1 (aquaporin 1 (Colton blood group))
- ARSJ (arylsulfatase family member J)
- ATP2B1 (ATPase plasma membrane Ca2+ transporting 1)
- ATP2B2 (ATPase plasma membrane Ca2+ transporting 2)
- ATP5PF (ATP synthase peripheral stalk subunit F6)
- BSPRY (B-box and SPRY domain containing)
- BTC (betacellulin)
- BZW1 (basic leucine zipper and W2 domains 1)
- C14orf93 (chromosome 14 open reading frame 93)
- C1QA (complement C1q A chain)
- C2 (complement C2)
- C6orf62 (chromosome 6 open reading frame 62)
- CCDC30 (coiled-coil domain containing 30)
- CCL18 (C-C motif chemokine ligand 18)
- CD59 (CD59 molecule (CD59 blood group))
- CDC14B (cell division cycle 14B)
- CEACAM21 (CEA cell adhesion molecule 21)
- CLEC1B (C-type lectin domain family 1 member B)
- CNIH1 (cornichon family member 1)
- COG7 (component of oligomeric golgi complex 7)
- COIL (coilin)
- COL18A1 (collagen type XVIII alpha 1 chain)
- CPOX (coproporphyrinogen oxidase)
- CRY2 (cryptochrome circadian regulator 2)
- CTNNA1 (catenin alpha 1)
- CYLD (CYLD lysine 63 deubiquitinase)
- DAP (death associated protein)
- DICER1 (dicer 1, ribonuclease III)
- DNAJC22 (DnaJ heat shock protein family (Hsp40) member C22)
- DPF2 (double PHD fingers 2)
- EED (embryonic ectoderm development)
- EEF1D (eukaryotic translation elongation factor 1 delta)
- EIF2B2 (eukaryotic translation initiation factor 2B subunit beta)
- ELAVL4 (ELAV like RNA binding protein 4)
- ENPP1 (ectonucleotide pyrophosphatase/phosphodiesterase 1)
- EPS8L1 (EPS8 signaling adaptor L1)
- ERC2 (ELKS/RAB6-interacting/CAST family member 2)
- ERVMER34-1 (endogenous retrovirus group MER34 member 1, envelope)
- ESS2 (ess-2 spliceosome associated protein)
- EXOSC5 (exosome component 5)
- FASTKD5 (FASTK mitochondrial RNA regulator 5)
- FNBP1 (formin binding protein 1)
- FOXO1 (forkhead box O1)
- FTCD (formimidoyltransferase cyclodeaminase)
- GFRA2 (GDNF family receptor alpha 2)
- HLA-DRA (major histocompatibility complex, class II, DR alpha)
- HPX (hemopexin)
- HSP90B1 (heat shock protein 90 beta family member 1)
- HSPH1 (heat shock protein family H (Hsp110) member 1)
- ICAM1 (intercellular adhesion molecule 1)
- ID4 (inhibitor of DNA binding 4)
- IDH2 (isocitrate dehydrogenase (NADP(+)) 2)
- IDS (iduronate 2-sulfatase)
- IGFBP1 (insulin like growth factor binding protein 1)
- IGFBP2 (insulin like growth factor binding protein 2)
- IGHM (immunoglobulin heavy constant mu)
- IL16 (interleukin 16)
- KCND3 (potassium voltage-gated channel subfamily D member 3)
- KEAP1 (kelch like ECH associated protein 1)
- KLHL21 (kelch like family member 21)
- LAMB4 (laminin subunit beta 4)
- LAMP5 (lysosome associated membrane protein 5)
- LHFPL6 (LHFPL tetraspan subfamily member 6)
- LMF2 (lipase maturation factor 2)
- LOC100499177
- LPGAT1 (lysophosphatidylglycerol acyltransferase 1)
- MBNL1 (muscleblind like splicing regulator 1)
- MELK (maternal embryonic leucine zipper kinase)
- MMP1 (matrix metallopeptidase 1)
- MNAT1 (MNAT1 component of CDK activating kinase)
- MRPL19 (mitochondrial ribosomal protein L19)
- MTMR8 (myotubularin related protein 8)
- NCK2 (NCK adaptor protein 2)
- NEU2 (neuraminidase 2)
- NPBWR2 (neuropeptides B and W receptor 2)
- NQO2 (N-ribosyldihydronicotinamide:quinone dehydrogenase 2)
- NREP (neuronal regeneration related protein)
- NTRK2 (neurotrophic receptor tyrosine kinase 2)
- OPRM1 (opioid receptor mu 1)
- OR2W1 (olfactory receptor family 2 subfamily W member 1)
- PDIA6 (protein disulfide isomerase family A member 6)
- PLP1 (proteolipid protein 1)
- PLXDC1 (plexin domain containing 1)
- PLXNA1 (plexin A1)
- PMP22 (peripheral myelin protein 22)
- POLR3F (RNA polymerase III subunit F)
- PTK2 (protein tyrosine kinase 2)
- PTPRC (protein tyrosine phosphatase receptor type C)
- PTPRO (protein tyrosine phosphatase receptor type O)
- RFPL2 (ret finger protein like 2)
- RFX1 (regulatory factor X1)
- RGS10 (regulator of G protein signaling 10)
- RPL18 (ribosomal protein L18)
- RREB1 (ras responsive element binding protein 1)
- SESN1 (sestrin 1)
- SH3BP5 (SH3 domain binding protein 5)
- SIKE1 (suppressor of IKBKE 1)
- SLC22A1 (solute carrier family 22 member 1)
- SLC26A1 (solute carrier family 26 member 1)
- SLC27A3 (solute carrier family 27 member 3)
- SLC30A10 (solute carrier family 30 member 10)
- SLC38A6 (solute carrier family 38 member 6)
- SLC38A7 (solute carrier family 38 member 7)
- SLC3A2 (solute carrier family 3 member 2)
- SPPL2B (signal peptide peptidase like 2B)
- SSTR3 (somatostatin receptor 3)
- TJP1 (tight junction protein 1)
- TMT1A (thiol methyltransferase 1A)
- VCAN (versican)
- ZNF586 (zinc finger protein 586)

Set: CPC006 A673 6H-pi 103 hydrochloride-11.1
